# BRD-K40175214_torin-1_HT29_24_h_1.11_um

Organism: Homo sapiens
Source: Harmonizome dataset LINCS L1000 CMAP Signatures of Differentially Expressed Genes for Small Molecules
Set type: small molecule perturbation
Association: gene-small molecule associations by differential expression of gene following small molecule perturbation
Measurement: gene expression by L1000 assay

Increased expression (141):
1060P11.3 ABCC3 ADIRF AHR AMIGO2 ANKRD36B ANXA4 ASAP2 ATP9A BACE2 BHLHE41 BTG1 CAMK2N1 CD55 CDK7 CDKN1C CEBPA CEP68 CHN1 CLCN3 CRIP1 CTSL CXCR4 DEPP1 DEPTOR
DNAJC12 DUSP4 DUSP6 DYNLT3 E2F2 EEF1A2 EFNA1 EIF2S3 EIF3A EIF4B EPS8 ERBB3 FAM13A FAR2 GALC GATA2 GATA3 GDF15 GOLGA8A GOLGA8B GOLGA8H H2AC25 HIGD2A HLA-DQA1 HLA-E
HLA-F HLA-G HNMT HSD17B11 HTATIP2 IARS2 IDS IFI6 IFITM1 IGBP1 IMPDH2 INHBA IRS2 ITPR3 KHDRBS3 LETMD1 LGALS3 LGALS3BP LGR5 LOC399491 LXN LYZ MAFF MAN1A1 MBNL2
MET METRN MFAP5 MMP11 MSLN MTMR11 MVP MXI1 MYC NNMT NOP53 NPDC1 NPTX2 NT5E OFD1 ORAI3 PAN2 PDK4 PHYH PLAAT3 PLIN2 PLSCR3 PLSCR4 PRUNE2 PSAP
PSMB8 RAI14 RAP1GAP REG1A RGS5 RNASET2 RNF128 RPL4 RSL24D1 SELENOW SERPINB1 SFRP4 SINHCAF SLC12A2 SLC25A6 SLC3A1 SNCA SNHG32 SOX11 SOX9 SPATA20 SQSTM1 SYBU TAF1D TCN1
TGIF1 THBS3 TNFSF10 TPP1 TPPP3 TRAPPC6A TRIB2 TSPAN8 TST TUBA1A TXNIP UGCG VAT1 VDAC1 VPS13C WDR45

Decreased expression (67):
- ACSL3 (acyl-CoA synthetase long chain family member 3)
- AKR1B10 (aldo-keto reductase family 1 member B10)
- ALDH3B2 (aldehyde dehydrogenase 3 family member B2)
- ALOX15B (arachidonate 15-lipoxygenase type B)
- ARG2 (arginase 2)
- AURKA (aurora kinase A)
- BEX3 (brain expressed X-linked 3)
- BIRC5 (baculoviral IAP repeat containing 5)
- BLNK (B cell linker)
- BPIFA1 (BPI fold containing family A member 1)
- CCNA2 (cyclin A2)
- CCND2 (cyclin D2)
- CCNF (cyclin F)
- CDC20 (cell division cycle 20)
- CDC25A (cell division cycle 25A)
- CDC42 (cell division cycle 42)
- CDK1 (cyclin dependent kinase 1)
- CDKN3 (cyclin dependent kinase inhibitor 3)
- CHEK1 (checkpoint kinase 1)
- CKB (creatine kinase B)
- COL4A5 (collagen type IV alpha 5 chain)
- COL4A6 (collagen type IV alpha 6 chain)
- COL5A1 (collagen type V alpha 1 chain)
- CPE (carboxypeptidase E)
- DBI (diazepam binding inhibitor, acyl-CoA binding protein)
- DDIT4 (DNA damage inducible transcript 4)
- DLGAP5 (DLG associated protein 5)
- DTL (denticleless E3 ubiquitin protein ligase adapter)
- FGFBP1 (fibroblast growth factor binding protein 1)
- FOXM1 (forkhead box M1)
- G0S2 (G0/G1 switch 2)
- GINS2 (GINS complex subunit 2)
- GSTA1 (glutathione S-transferase alpha 1)
- GSTM3 (glutathione S-transferase mu 3)
- HMGCS1 (3-hydroxy-3-methylglutaryl-CoA synthase 1)
- HMGN5 (high mobility group nucleosome binding domain 5)
- HP (haptoglobin)
- IDO1 (indoleamine 2,3-dioxygenase 1)
- INSIG1 (insulin induced gene 1)
- ITM2A (integral membrane protein 2A)
- KIF20A (kinesin family member 20A)
- KRT13 (keratin 13)
- KRT4 (keratin 4)
- KRT5 (keratin 5)
- MALL (mal, T cell differentiation protein like)
- MLLT11 (MLLT11 transcription factor 7 cofactor)
- MSMB (microseminoprotein beta)
- MYBL2 (MYB proto-oncogene like 2)
- NAT1 (N-acetyltransferase 1)
- NCAPG (non-SMC condensin I complex subunit G)
- NFATC3 (nuclear factor of activated T cells 3)
- NIBAN1 (niban apoptosis regulator 1)
- NKX3-1 (NK3 homeobox 1)
- NR3C1 (nuclear receptor subfamily 3 group C member 1)
- PARM1 (prostate androgen-regulated mucin-like protein 1)
- PBK (PDZ binding kinase)
- PEG10 (paternally expressed 10)
- PHGDH (phosphoglycerate dehydrogenase)
- PITX1 (paired like homeodomain 1)
- PLEK (pleckstrin)
- PSTPIP2 (proline-serine-threonine phosphatase interacting protein 2)
- SC5D (sterol-C5-desaturase)
- SHCBP1 (SHC binding and spindle associated 1)
- SLC47A1 (solute carrier family 47 member 1)
- SPAG5 (sperm associated antigen 5)
- SPINK5 (serine peptidase inhibitor Kazal type 5)
- TTK (TTK protein kinase)
